Organism: Homo sapiens
Source: KEA3, L1000FWD kinase drug targets library
Content: genes that change under drugs that target the kinase (L1000)

Genes (449):
CFH, NEBL, CHIT1, MT2A, XIST, PYCR1, PREPL, FBN1, FGF13, MAGEA6, FAP, PRDX1, MAGED2, DPYSL2, MFAP5, EVI2A, PSAT1, GARS1, DDR2, MMP9, TNFRSF1B, GALNT7, TXNIP, P4HA2, RCAN2,
FGFR4, DLX5, PON2, TACC1, GATA6, CLCA2, PPP1R16B, ELP1, NOSIP, SYNCRIP, PDZRN3, DUSP3, CD177, ALDH1A1, MT1E, SYK, NETO2, ENO1, CD99, SRSF5, TM9SF3, DCN, STOM, SH3YL1, MAGOH,
CA2, SLC35A3, AKR1B10, PPP2R3C, RBM3, CDC42BPB, PLK1, CLU, MT1HL1, RPS4Y1, MID1, MS4A6A, SPEN, CLIC4, APOD, KCNMA1, ASNS, PLK2, TNS1, GPM6B, HMGB2, COL3A1, LY75, NEFM, GRWD1,
RCBTB2, PDGFA, S100A7, RAD51C, FXYD2, ITGBL1, FERMT1, TGM4, SFRP4, LTF, RRP12, TSPAN5, CDKN2A, UPP1, SFTPB, PAF1, SMAD7, PRAME, TLK2, S100A9, TBC1D31, CSF1R, SEZ6L2, DNM1L, TTC3,
HOOK2, CD151, RUNX3, PMP22, DNMBP, FMO2, IDS, RNF128, TECR, PLAAT4, PWP1, FAM107A, CTSK, TYROBP, JCHAIN, ASXL2, SCGB2A1, HERPUD1, MYB, BNIP3L, LSM6, BAX, POLR2L, PROM1, TIMP3,
MX2, H2BC12, HIVEP2, HBEGF, DLK1, PRDX2, C1R, SLIT2, SCD, S100A10, CA1, ATG3, SLC25A46, GCC2, TSPAN13, KIAA0753, HOXB7, CMAHP, BEX4, MMP12, SPRR1B, NES, ITGA4, AREG, PHLDA2,
DEFB1, MBD2, EMP3, ZFP36L1, BIRC3, WARS1, PLN, ASRGL1, IFITM3, PHGDH, MSX1, UCP2, MAP4K4, CENPF, SERTAD2, RNH1, REEP5, KAZN, RAD23A, RPA3, HOPX, IDH2, HMBS, MAPKAPK2, NR2F1,
ANP32E, PTGER4, IER3, SLC7A1, RHOB, KRT19, PTGIS, OBSL1, HSPH1, PPBP, IFRD1, CD36, BRD4, DNAJB2, EIF2S2, H1-2, CACYBP, HOXB2, KRT15, EGFR, FRMD4B, IGKC, ACTA2, NPY1R, ARHGDIB,
IGL, IL7R, CDR2L, PDZK1IP1, DICER1, PGC, SCCPDH, ATP9A, ARMCX3, LAMA4, YBX1, NGRN, CBX1, LAMP2, MT1H, CELF2, CKB, ASAP2, PLPP2, PRR7, HMGB1, GPRC5B, SPON1, RPS9, PAFAH1B1,
IL10RA, NMI, MDK, SUPT4H1, CCL18, DLC1, TPR, IL6, YTHDF1, TRAK2, PCDH17, NCALD, LAMB1, KIF5B, ABCB6, SELL, HSD11B1, WDR45B, COL6A3, CRLF1, AGR2, STC2, NPTXR, ITFG1, SLC25A14,
CHAC1, RBKS, STXBP2, COL4A2, UBR7, PPP1R13B, CRIM1, NKX2-1, ABLIM1, OAS1, DDIT3, MYO6, TRAPPC4, SYBU, RAB31, PHLPP1, PPM1H, CXCR4, MUC16, ADAMDEC1, SLPI, HSPA13, NTS, LY6D, LGALS1,
XPOT, DEPTOR, C1S, OAT, CST1, PLS3, PRKD1, SLC39A8, MMD, INHBA, SOX4, CX3CL1, RARRES1, RAB13, MRTO4, CHN1, ALDH1A3, FGFR3, TGFBI, CHIC2, PKIA, MECOM, CCT2, PLA2G2A, NXT2,
VTCN1, CTSE, MT1X, SAMSN1, RAB21, GALNT1, ANOS1, CAST, TSPAN4, PRUNE2, IGLL3P, TKT, CDCP1, SMAD3, GYPC, ENPP2, CBS, DRAM1, RAPGEF2, TFPI2, DACH1, HSPA1A, FUCA1, ACAT1, DHRS7,
HNRNPL, CHI3L1, MT1G, NRG1, RNASEH2A, CKAP4, MGP, SERPINA1, VWF, DPYD, OLFML3, IFITM1, CYTL1, CD1E, LOXL1, HTATIP2, RASIP1, ZNF589, SLC37A4, ANK2, HMOX1, GUCY1A1, CFLAR, YBX3, EREG,
CCND1, IDI1, MCUR1, OLFM1, IGKV1-5, SLC4A4, S100A4, CD59, H2AX, LOX, PKP4, CD44, CCNB2, RNF144A, FBN2, PTPRE, RABGAP1L, CDH3, CCL20, SPRR1A, FABP7, COL4A6, MSLN, CAT, NDFIP1,
LGALS4, GALNT11, DLST, PDE2A, DOCK4, CCN2, CXCL1, SMPDL3A, IFITM2, SH3BGRL, CD164, TPP1, KRT6A, FHL1, CRIP2, SEMA3C, CHPT1, DSE, S100A8, SHB, GADD45B, CTSZ, PRMT2, KRT6B, AHNAK2,
CTPS1, TAGLN, GBP2, TRAF3IP2, APP, STXBP6, AP1S1, DENND2D, ADIPOQ, ADH1B, SLC7A5, NEFL, CALM1, PAX2, MAGEA3, GNAS, SLC66A2, IGHM, ADAMTS5, PJA1, RNF167, SLC6A8, MMP11, DIPK1A, SEL1L3,
FDX1, CX3CR1, GSTT1, PTH2R, SFTPA2, EFEMP1, PRRC2C, ECT2, GARRE1, C7, PRMT1, HSPB8, UPF3A, ABI2, SERPINB13, PLEKHJ1, HES1, CCND2, PLA2G7, KRT14, NIP7, ATP11B, CYB5A, TCEAL9

Set: EGFR LJP002 MCF7 24H:BRD-K08799216-001-01-2:10
